# Fostamatinib (disodium hexahydrate)_A549

Organism: Homo sapiens
Source: Harmonizome dataset Tahoe Therapeutics Tahoe 100M Perturbation Atlas
Set type: drug perturbation
Association: gene-drug perturbation associations by differential expression of gene following drug perturbation
Measurement: gene expression by RNA-seq

Fostamatinib (disodium hexahydrate) perturbation in A549 cell line (Tahoe Therapeutics)

Increased expression (100):
SERPINE1, NDRG1, FTH1, ACTG1, PTPRJ, CA12, FA2H, AKAP12, FAM13A, UACA, RPS6, PTMA, AXL, BNIP3L, USP3, ESYT2, B2M, FTL, PRAG1, HELZ, ZNF292, P4HA1, UBA6, SHB, PLAUR,
BIRC2, SLC25A37, SRGN, MXI1, HIP1, FOSL1, IGFBP4, SETD5, GOLGA4, RPS2, BNIP3, BHLHE40, P4HB, RB1CC1, ARL5B, FLNB, SFXN1, TPD52, RNF24, H1-4, NGLY1, DDIT4, CDCA2, RPL37A, RPS19,
YEATS2, VEGFA, TRA2A, ANXA4, ANGPTL4, TAF15, LMNA, LOXL2, MT2A, HPCAL1, SKIC3, ELF3, RPS8, PDK3, RNMT, LAMB3, ADAM17, TMF1, ZFP36, ACBD3, MSN, TNS1, WBP11, UGCG, PTBP3,
IRAK2, TBC1D22A, DHRS3, EEF1A1, KMT2E, PNISR, NUP58, RBMS3, MDM2, ADAR, ZFP36L1, KLF10, KDM2A, HNRNPLL, FGFR1, SNAPC3, ANKRD11, UBE2O, SRP54, PGM2L1, AGPAT5, RPL6, PRKRIP1, NPEPPS, PDCD5

Decreased expression (100):
PDE4D, KYNU, TMSB10, PDE10A, PHLDB2, UBC, ZSWIM6, VCL, OSMR, PAPPA, HSP90AB1, EFNA5, TFPI, TM4SF1, RPS27A, EXT1, VMP1, CRIM1, LDHA, PITPNC1, TXNRD1, ASPH, CD55, EGFR, ARIH1,
FNDC3B, DOCK5, SLC35F3, AHNAK, ALCAM, SRGAP1, LOC112694756, ANXA2, SOD2, PDLIM5, NCOA7, DSCAM, RPL23, VIM, HNRNPA2B1, THSD4, ZBTB20, DCBLD2, SMURF2, ENO1, IGF1R, MKLN1, DOCK4, EHBP1, GAPDH,
CANX, PCBP2, AKAP13, MT1X, DUSP16, PTGS2, DYNC1H1, TPM1, GLIS3, GOLGB1, CSGALNACT1, YWHAZ, SP100, HUWE1, TBC1D8, PKM, ACTN4, EIF4G2, RHCG, NPM1, ABL2, RSPO3, HSPA5, PALM2AKAP2, BICC1,
CYP24A1, EEF2, PARP14, FNDC3A, USP34, EPAS1, PALLD, ERN1, GRAMD1B, RAB10, SLC38A2, NTN4, ARL6IP1, LMO7, APP, MYO9A, SLC7A11, ARHGAP26, CTNNA1, PTPRM, GRB10, BPTF, DST, RIGI, RFFL
